Gene list: CPC012 HT29 6H-BRD-K68588778-10.0
Species: Homo sapiens
Database: Enrichr library LINCS L1000 Chem Pert
Set type: genes differentially expressed after treatment with a drug or compound
Resource: https://clue.io/

Up-regulated or higher (19):
- ABI2 (abl interactor 2)
- ADH5 (alcohol dehydrogenase 5 (class III), chi polypeptide)
- CA14 (carbonic anhydrase 14)
- CYP2R1 (cytochrome P450 family 2 subfamily R member 1)
- EBP (EBP cholestenol delta-isomerase)
- EIF5A (eukaryotic translation initiation factor 5A)
- EVI5 (ecotropic viral integration site 5)
- GRID2 (glutamate ionotropic receptor delta type subunit 2)
- HBS1L (HBS1 like translational GTPase)
- MAIP1 (matrix AAA peptidase interacting protein 1)
- NQO2 (N-ribosyldihydronicotinamide:quinone dehydrogenase 2)
- OXA1L (OXA1L mitochondrial inner membrane insertase)
- PLXDC1 (plexin domain containing 1)
- PODXL (podocalyxin like)
- PTGDR (prostaglandin D2 receptor)
- RETREG2 (reticulophagy regulator family member 2)
- SLC38A7 (solute carrier family 38 member 7)
- SNAPC3 (small nuclear RNA activating complex polypeptide 3)
- ST8SIA3 (ST8 alpha-N-acetyl-neuraminide alpha-2,8-sialyltransferase 3)

Down-regulated or lower (14):
PTPRC CILP CDC40 TIPARP GNA11 CCPG1 CBS SMNDC1 SH3BP5 BZW1 HOXA10 BTD CALU CCL5
